metoprolol-6846
Homo sapiens, Harmonizome dataset CMAP Signatures of Differentially Expressed Genes for Small Molecules

Set type: small molecule perturbation
Association: gene-small molecule associations by differential expression of gene following small molecule perturbation
Measurement: gene expression by microarray

Increased expression (100):
- LILRB3 (leukocyte immunoglobulin like receptor B3)
- APOM (apolipoprotein M)
- CYP1B1 (cytochrome P450 family 1 subfamily B member 1)
- RABGAP1L (RAB GTPase activating protein 1 like)
- IFITM1 (interferon induced transmembrane protein 1)
- LAMP3 (lysosome associated membrane protein 3)
- LAMB4 (laminin subunit beta 4)
- SP110 (SP110 nuclear body protein)
- SOX2 (SRY-box transcription factor 2)
- SDS (serine dehydratase)
- NSD3 (nuclear receptor binding SET domain protein 3)
- HERC6 (HECT and RLD domain containing E3 ubiquitin protein ligase family member 6)
- AKR1B10 (aldo-keto reductase family 1 member B10)
- ZBTB18 (zinc finger and BTB domain containing 18)
- KANSL1L (KAT8 regulatory NSL complex subunit 1 like)
- KDM4B (lysine demethylase 4B)
- IFNA14 (interferon alpha 14)
- CCDC68 (coiled-coil domain containing 68)
- TFF2 (trefoil factor 2)
- APOE (apolipoprotein E)
- ZNF484 (zinc finger protein 484)
- STAT1 (signal transducer and activator of transcription 1)
- PTGIS (prostaglandin I2 synthase)
- IFI6 (interferon alpha inducible protein 6)
- HLA-DOA (major histocompatibility complex, class II, DO alpha)
- EDN1 (endothelin 1)
- IFI27 (interferon alpha inducible protein 27)
- MED16 (mediator complex subunit 16)
- TPMT (thiopurine S-methyltransferase)
- PDZD2 (PDZ domain containing 2)
- AOC2 (amine oxidase copper containing 2)
- VIPR2 (vasoactive intestinal peptide receptor 2)
- SIPA1 (signal-induced proliferation-associated 1)
- PDE4DIP (phosphodiesterase 4D interacting protein)
- CLIC2 (CLIC family member 2)
- PIGR (polymeric immunoglobulin receptor)
- DOK4 (docking protein 4)
- AGFG2 (ArfGAP with FG repeats 2)
- COL19A1 (collagen type XIX alpha 1 chain)
- H1-6 (H1.6 linker histone, cluster member)
- IL5RA (interleukin 5 receptor subunit alpha)
- SAMD9 (sterile alpha motif domain containing 9)
- USP2 (ubiquitin specific peptidase 2)
- TUBA3C (tubulin alpha 3c)
- LAMC2 (laminin subunit gamma 2)
- GM2A (ganglioside GM2 activator)
- MYL10 (myosin light chain 10)
- IFIT1 (interferon induced protein with tetratricopeptide repeats 1)
- TCP11L1 (t-complex 11 like 1)
- FLJ11710
- HNMT (histamine N-methyltransferase)
- PDE12 (phosphodiesterase 12)
- IFI35 (interferon induced protein 35)
- COL16A1 (collagen type XVI alpha 1 chain)
- DDX60 (DExD/H-box helicase 60)
- GPER1 (G protein-coupled estrogen receptor 1)
- CXCL8 (C-X-C motif chemokine ligand 8)
- OXCT2 (3-oxoacid CoA-transferase 2)
- XYLB (xylulokinase)
- SPAG8 (sperm associated antigen 8)
- ZMIZ2 (zinc finger MIZ-type containing 2)
- MYL4 (myosin light chain 4)
- SCN2B (sodium voltage-gated channel beta subunit 2)
- PRKACG (protein kinase cAMP-activated catalytic subunit gamma)
- NRP1 (neuropilin 1)
- HIPK2 (homeodomain interacting protein kinase 2)
- IFIH1 (interferon induced with helicase C domain 1)
- ERAP1 (endoplasmic reticulum aminopeptidase 1)
- GPATCH4 (G-patch domain containing 4 (gene/pseudogene))
- TAP2 (transporter 2, ATP binding cassette subfamily B member)
- IRF9 (interferon regulatory factor 9)
- SIRPA (signal regulatory protein alpha)
- ELAVL3 (ELAV like RNA binding protein 3)
- MBNL2 (muscleblind like splicing regulator 2)
- CYP3A5 (cytochrome P450 family 3 subfamily A member 5)
- KCNMA1 (potassium calcium-activated channel subfamily M alpha 1)
- PPP2CB (protein phosphatase 2 catalytic subunit beta)
- VPS9D1 (VPS9 domain containing 1)
- CDIP1 (cell death inducing p53 target 1)
- IKBKE (inhibitor of nuclear factor kappa B kinase subunit epsilon)
- PLAA (phospholipase A2 activating protein)
- ISG15 (ISG15 ubiquitin like modifier)
- CR1 (complement C3b/C4b receptor 1 (Knops blood group))
- SPART (spartin)
- MEG3 (maternally expressed 3)
- PSORS1C1 (psoriasis susceptibility 1 candidate 1)
- NAA80 (N-alpha-acetyltransferase 80, NatH catalytic subunit)
- TNNT3 (troponin T3, fast skeletal type)
- HIGD2A (HIG1 hypoxia inducible domain family member 2A)
- CCDC7 (coiled-coil domain containing 7)
- JAM3 (junctional adhesion molecule 3)
- DOCK5 (dedicator of cytokinesis 5)
- CD6 (CD6 molecule)
- ANKLE2 (ankyrin repeat and LEM domain containing 2)
- OAS1 (2'-5'-oligoadenylate synthetase 1)
- KHSRP (KH-type splicing regulatory protein)
- CLTA (clathrin light chain A)
- IL1B (interleukin 1 beta)
- TAPBP (TAP binding protein)
- PPARG (peroxisome proliferator activated receptor gamma)

Decreased expression (97):
- PADI3 (peptidyl arginine deiminase 3)
- SCD5 (stearoyl-CoA desaturase 5)
- DOC2A (double C2 domain alpha)
- ZNF701 (zinc finger protein 701)
- BMERB1 (bMERB domain containing 1)
- ADTRP (androgen dependent TFPI regulating protein)
- CRABP1 (cellular retinoic acid binding protein 1)
- CACNA2D2 (calcium voltage-gated channel auxiliary subunit alpha2delta 2)
- CSF1R (colony stimulating factor 1 receptor)
- H4C4 (H4 clustered histone 4)
- PADI1 (peptidyl arginine deiminase 1)
- CFD (complement factor D)
- ITGA3 (integrin subunit alpha 3)
- NRSN2 (neurensin 2)
- OR7E156P (olfactory receptor family 7 subfamily E member 156 pseudogene)
- GADD45G (growth arrest and DNA damage inducible gamma)
- EVPL (envoplakin)
- PRODH (proline dehydrogenase 1)
- SDC3 (syndecan 3)
- PCSK7 (proprotein convertase subtilisin/kexin type 7)
- ATAD5 (ATPase family AAA domain containing 5)
- GNE (glucosamine (UDP-N-acetyl)-2-epimerase/N-acetylmannosamine kinase)
- ITPKB (inositol-trisphosphate 3-kinase B)
- MICOS10P1 (MICOS10 pseudogene 1)
- PHC1 (polyhomeotic homolog 1)
- PLEKHO2 (pleckstrin homology domain containing O2)
- MAPKBP1 (mitogen-activated protein kinase binding protein 1)
- SUN2 (Sad1 and UNC84 domain containing 2)
- GNG4 (G protein subunit gamma 4)
- SLC9A5 (solute carrier family 9 member A5)
- ATP6V1G2 (ATPase H+ transporting V1 subunit G2)
- USB1 (U6 snRNA biogenesis phosphodiesterase 1)
- ZIC3 (Zic family zinc finger 3)
- ASIC3 (acid sensing ion channel subunit 3)
- BIRC7 (baculoviral IAP repeat containing 7)
- SLC9A8 (solute carrier family 9 member A8)
- SLC12A6 (solute carrier family 12 member 6)
- PARG (poly(ADP-ribose) glycohydrolase)
- THRAP3 (thyroid hormone receptor associated protein 3)
- EXOC6B (exocyst complex component 6B)
- TAOK1 (TAO kinase 1)
- CYP2R1 (cytochrome P450 family 2 subfamily R member 1)
- PIGQ (phosphatidylinositol glycan anchor biosynthesis class Q)
- ITGA2 (integrin subunit alpha 2)
- HDAC7 (histone deacetylase 7)
- RAB11FIP5 (RAB11 family interacting protein 5)
- BAHCC1 (BAH domain and coiled-coil containing 1)
- KRT83 (keratin 83)
- TSPYL2 (TSPY like 2)
- CBL (Cbl proto-oncogene)
- SPRYD7 (SPRY domain containing 7)
- TMC5 (transmembrane channel like 5)
- CCDC9 (coiled-coil domain containing 9)
- XYLT2 (xylosyltransferase 2)
- SLC26A2 (solute carrier family 26 member 2)
- KDM7A (lysine demethylase 7A)
- IL4R (interleukin 4 receptor)
- CD79B (CD79b molecule)
- ONECUT1 (one cut homeobox 1)
- ADAMTS13 (ADAM metallopeptidase with thrombospondin type 1 motif 13)
- EXTL2 (exostosin like glycosyltransferase 2)
- A1CF (APOBEC1 complementation factor)
- CD302 (CD302 molecule)
- CXADR (CXADR cell adhesion molecule)
- FGF23 (fibroblast growth factor 23)
- S100A2 (S100 calcium binding protein A2)
- DDIT3 (DNA damage inducible transcript 3)
- SSPN (sarcospan)
- POLL (DNA polymerase lambda)
- INO80D (INO80 complex subunit D)
- TGFBR2 (transforming growth factor beta receptor 2)
- DNAL4 (dynein axonemal light chain 4)
- PPP2R3B (protein phosphatase 2 regulatory subunit B''beta)
- LOC390998
- RHOBTB2 (Rho related BTB domain containing 2)
- RAB3IL1 (RAB3A interacting protein like 1)
- NT5DC3 (5'-nucleotidase domain containing 3)
- VN1R1 (vomeronasal 1 receptor 1)
- MTNAP1 (mitochondrial nucleoid associated protein 1)
- DRC9 (dynein regulatory complex subunit 9)
- UBQLN4 (ubiquilin 4)
- FSD1 (fibronectin type III and SPRY domain containing 1)
- COPZ2 (coat protein complex I subunit zeta 2)
- SOX12 (SRY-box transcription factor 12)
- ICAM4 (intercellular adhesion molecule 4 (Landsteiner-Wiener blood group))
- MCC (MCC regulator of Wnt signaling pathway)
- LIF (LIF interleukin 6 family cytokine)
- TNFRSF8 (TNF receptor superfamily member 8)
- ARPIN (actin related protein 2/3 complex inhibitor)
- CAMK1 (calcium/calmodulin dependent protein kinase I)
- EDC4 (enhancer of mRNA decapping 4)
- LTBP2 (latent transforming growth factor beta binding protein 2)
- DGCR11 (DiGeorge syndrome critical region gene 11)
- TESC (tescalcin)
- TUT7 (terminal uridylyl transferase 7)
- RELN (reelin)
- YIF1B (Yip1 interacting factor homolog B, membrane trafficking protein)
